Organism: Homo sapiens
Source: Harmonizome dataset Tahoe Therapeutics Tahoe 100M Perturbation Atlas
Set type: drug perturbation
Association: gene-drug perturbation associations by differential expression of gene following drug perturbation
Measurement: gene expression by RNA-seq

Increased expression (100):
FTH1 GOLGA4 GAPDH HIF1A NAMPT NPM1 ANKRD28 SEC31A P4HB TPR CDC73 PTGS2 AKAP9 EXT1 PUM2 COG5 BIRC6 ETNK1 RNF145 OGA ATP2B1 SEC23A PSME4 ACBD3 ABL2
CSDE1 WAC SUCO PCBP2 FAM13A HS2ST1 ZNRF1 CEP350 PRRC2C DOCK5 FNDC3B TMF1 COPA RB1CC1 TTC3 CRIM1 POLR2A NEK7 SIPA1L1 RICTOR MCTP2 KMT2C CLINT1 RBM25 MAP3K9
RUNX2 CAB39 ZNF292 UBR5 FHIP1A ASAP1 HELZ SRP54 HDLBP CD44 TENT2 RNF24 MON2 CTNND1 EIF2AK3 SIK3 ZFR CENPF YME1L1 PPP1CB KMT2E RPS2 SMURF1 FOXO3 PELI1
MAP3K2 AHR CLTC NR3C1 GPCPD1 GCC2 PRPF8 SEC24A ANKRD17 WDR26 ARID4B MAPKAPK2 CUL3 AFDN ZC3H11A KSR1 TGFBR2 TMEM39A MNAT1 SNX13 KCNK1 BCLAF1 RO60 BNIP3 MMAB

Decreased expression (100):
NRG1 FN1 HMGA2 CYP1B1 ASPH TMSB10 IFI27 HLA-B STC2 HSP90AA1 PTMA ITGA1 SQSTM1 TMSB4X ITGA2 TPT1 RAI14 SYT1 PHLDA1 S100A6 TMEM156 KCNQ5 FTL PKM SOX4
CXCL8 DNAH5 PLCB1 LIMCH1 IER3 ACTG1 KCNMA1 AEBP2 MRPS6 IMMP2L INTS6 B2M GLIS3 SLC5A3 HSPA5 EGR1 VIM VCL SLC35F3 CTSD LOC102724023 RPL31 TM4SF1 RPL38 TFPI2
HMGA1 ZC3HAV1 SFTPA2 IFI6 ETV1 SCD S100A10 DDX5 SLC38A2 PALLD AKAP12 KLHL5 BPTF TENM4 BICD1 TPM4 UBC IFI44L ENO1 S100A9 PDE4D ZBTB20 TRIO CADM1 SOX5
TSHZ2 VEGFA CALR GRB10 CAPN2 MLPH SFRP1 NFE2L2 ENO2 AHNAK SEMA4A YWHAZ SERPINE2 RPS21 RNF213 DCBLD2 PTK2 LOXL2 ZFP36L1 CCND1 TSC22D1 KRT19 RPL35A NUCKS1 LRMDA

Gene list: Talc_SW 900
Talc perturbation in SW 900 cell line (Tahoe Therapeutics)
